# CRCGN016_MCF10A.WT.HP_24H:K23

Organism: Homo sapiens
Source: Harmonizome dataset Carcinogenome Chemical Perturbation Carcinogenicity Signatures
Set type: small molecule perturbation
Association: gene-small molecule perturbation associations by differential expression of gene following small molecule perturbation
Measurement: gene expression by L1000 assay

furosemide 32.59 um perturbation at 24 h in MCF10A.WT.HP (Carcinogenome)

Increased expression (10):
AGR2 ACAA1 CHEK1 TSEN2 TBX2 NFATC3 E2F2 TSPAN6 SH3YL1 CAPN1

Decreased expression (13):
- DERA (deoxyribose-phosphate aldolase)
- GTPBP8 (GTP binding protein 8)
- TXNDC9 (thioredoxin domain containing 9)
- MSMO1 (methylsterol monooxygenase 1)
- SGK1 (serum/glucocorticoid regulated kinase 1)
- HMGCS1 (3-hydroxy-3-methylglutaryl-CoA synthase 1)
- PGAM4 (phosphoglycerate mutase family member 4)
- KDM3A (lysine demethylase 3A)
- NRIP1 (nuclear receptor interacting protein 1)
- SEZ6L (seizure related 6 homolog like)
- RAB32 (RAB32, member RAS oncogene family)
- GDF15 (growth differentiation factor 15)
- RALGDS (ral guanine nucleotide dissociation stimulator)
